Organism: Homo sapiens
Source: Harmonizome dataset NIBR DRUG-seq U2OS MoA Box Gene Expression Profiles
Set type: drug perturbation
Association: gene-drug perturbation associations by differential expression of gene following drug perturbation
Measurement: gene expression by RNA-seq

Increased expression (3):
- C1QTNF9 (C1q and TNF related 9)
- BLVRB (biliverdin reductase B)
- SDR42E2 (short chain dehydrogenase/reductase family 42E, member 2)

Gene list: AA-72-JP86_0.1uM
Dose=0.1uM, Delamanid (Novartis, 6480466)
Link: https://pubchem.ncbi.nlm.nih.gov/compound/6480466
